Organism: Homo sapiens
Source: Harmonizome dataset Tahoe Therapeutics Tahoe 100M Perturbation Atlas
Set type: drug perturbation
Association: gene-drug perturbation associations by differential expression of gene following drug perturbation
Measurement: gene expression by RNA-seq

Increased expression (100):
VCAN PSD3 EGFR ITGA6 UBA6 FLNB KCNK1 MBOAT2 ITPRID2 SPTBN1 EFNA5 NFAT5 LAMA4 ITGB4 PTPRR LDHA TRRAP SLC35F3 ARHGAP42 DOCK5 HMGA2 MUC17 UACA BNIP3L NPSR1
SLC2A1 SLK PPARG CAPRIN2 DCBLD2 ESYT2 RNASEH2A SKAP2 GRB10 PDE4D PICALM AKAP13 PRELID2 SEMA3B RALGPS2 ANXA11 MPRIP MAML2 TCF7L2 RPS7 ASAP2 ERRFI1 ANO6 PDLIM5 KIF16B
PPFIBP1 SLTM AKAP12 SULF2 FTH1 RABGAP1L EHBP1 RPS2 FOXO1 GPRC5A VCL SPATS2L CYP3A5 CEACAM5 DIAPH2 RALB BAIAP2L1 ATP2B4 KIAA0040 YWHAZ VPS13B ARFGEF1 FNDC3B RCOR1 TNRC18
TRIO FAT1 HP1BP3 ITCH STK39 MYH9 PRSS3 CARD16 SLC2A13 RAPH1 YAP1 DGKD CRIM1 ARHGAP29 EIF4B KIRREL1 PTEN OGT NPAS2 NAB1 SVIL SLC20A1 GLS2 ITPR3 DPYSL2

Decreased expression (100):
GAPDH, TMSB10, S100A10, ARPC1B, TPT1, PTMA, UBC, ARPC1A, PABPC1, ACTG1, HSP90B1, HSPA5, RPL35A, AHNAK, IGFBP3, LAMB3, RPL8, TM4SF1, EIF1, TXNRD1, SMURF1, CD55, VIM, TAX1BP1, SDC4,
CALM2, HMGA1, RPS21, RPLP1, RPL34, ARPC2, RPS23, S100A6, RRBP1, DSG2, RBM39, KDM3A, FTL, RAB1A, IER3, DHRS9, TMSB4X, EMP1, CANX, RPS24, LOC112694756, RPL32, MARCKS, YWHAB, SQSTM1,
LY6E, RPL12, RSL1D1, RPS13, CHCHD2, RAD21, STAU1, SF3B2, RPS19, RPS8, CD63, RPS6, RIOK3, EXT1, RPL28, CD2AP, RPL23, EPCAM, TMEM263, EIF4A1, B2M, PGK1, EGR1, RPLP2, RPL31,
H1-0, HSPH1, RPS15, TXNIP, WSB1, DNAJA1, PJA2, PPP2R2A, ERO1A, HDLBP, CCNI, ANXA2, MDK, RPL26, CAP1, HNRNPU, MYL12B, CALU, RPS14, PPDPF, HNRNPA2B1, PNRC1, ARF1, RPS29, SPAG9

Gene set: Tetracycline (hydrochloride)_AsPC-1
Tetracycline (hydrochloride) perturbation in AsPC-1 cell line (Tahoe Therapeutics)
